Set: 14d AMT
Species: Rattus norvegicus
Database: Enrichr library TG GATES 2020
Set type: genes differentially expressed in rat or human cells and tissues after a compound
Resource: https://toxico.nibiohn.go.jp/english/

Genes (365):
Abca1, Abcb1a, Abcc3, Abcg5, Abhd2, Abhd8, Acaca, Acat2, Acox3, Acsm2, Acsm5, Acss2, Actr2-ps1, Adam10, Adgre1, Adgrg2, Adgrv1, Adora2b, Adra2b, Adss1, Afp, Agl, Ahctf1, Ahcyl1, Akr1c3,
Aldh1a1, Aldh1a7, Aldh1b1, Aldh1l2, ALDR5, AMD2, Ano7, Anxa7, Ap1s2, Aplp2, Apoa4, Apob, App, Arl6ip1, Arrdc3, Asns, Atp8a1, Atxn1l, Atxn2, B3gnt2, Baz1a, BCL2A1A, Bmf, Brwd3, C2h4orf46,
Ca2, Ca3, Cadps2, Calcrl, Cbll1, Ccnb1, Ccng2, Cd53, Cdh17, Cdyl, Ceacam1, Chd1l, Chm, Chmp4c, Cidea, Clock, Cpt1a, Crat, Crebzf, Crem, Cry1, Crybg2, Crym, Csrp1, Cxcl9,
Cybb, Cyfip2, Cyp1a1, Cyp2a1, Cyp2j4, Cyp2t1, Cyp3a23-3a1, Cyp51, Cystm1, Dab1, Dact2, Ddah1, Ddx3x, Ddx3x-ps1, Decr1, Dhcr7, Dhx32, Dhx40, Dicer1, Dusp1, Ebna1bp2, Ech1, Echdc1, Lbp, Eif4g2,
Elovl5, Elovl6, Eml4, Enc1, Enpp2, Epb41l1, Ephx1, Eps15, Ermp1, Esco2, Esm1, Esr1, Esrrg, Evi2b, Ezh2, Fabp12, Fabp5, Fam117b, Fbxo27, Fbxo46, Fdft1, Fem1c, Fgl2, Fmo5, Fndc3b,
Foxn3, G0s2, Galnt1, Gar1, Ggact, Ggh, Gls2, Glyctk, Gpam, Gpat4, Gpbp1, Gpcpd1, Gpsm2, Gramd4, Grem2, Gsta3, Gsta4, Gstm3, Gstm4, Gucy1b1, Gucy1b2, Gys2, Hacd3, Hamp, Hao2,
Hectd1, Hipk3, Hmgcr, Hmgcs1, Hmgn2, Hnrnpa1, Hnrnpa2b1, Hnrnpa3, Homer1, Hsd17b6, Hsd17b7, Hycc2, Hyls1, Idi1, Ifnar1, Igf2bp3, Il13ra2, Il1r1, Il33, Ilf3, Inhba, Inhbc, Ipo11, Ireb2, Kiaa0040,
Kif20b, Klf12, Krcc1, Lama3, Lamc1, Lcn2, Ldaf1, Cdk1, Letm1, Lgalsl, Lilra5, Lin7a, Lman1, Lmo7, LOC102546766, LOC134484068, LOC684841, Lox, Loxl2, Lrp5, Lrpprc, Ltbp4, Lyst, Mab21l3, Manba,
Map2k6, Mapk9, Mcpt1, Mdh1, Mdm4, Med13, Mgll, Mia3, Mkrn1, Mmut, Mnd1, Mpeg1, Ms4a6a, Msmo1, E2f2, mt-Co1, Mtmr7, Mtpn, Mup4l1, Mvd, Myo1b, Narf, Nedd4l, Nfia, Nfib,
Nherf1, Nipbl, Nox4, Nr1d2, Nr3c1, Nrep, Nt5e, Nupr1, Obi1, Obp3, Olr59, Osbpl3, Otud4, Pabpc1l2a, Pak1ip1, Papss2, Parva, Pbrm1, Pclaf, Pdgfrb, Pelo, Phf21a, Phf6, Phgdh, Phtf1,
Picalm, Pira2, Pla2g12a, Pld1, Popdc2, Poteml2, Ppil4, Ppp1r3b, Ppp2r5e, Ppp4r3b, Prcp, Prim1, Prkacb, Prpf38b, Prps2, Psat1, Ptprc, Ptpro, R3hdm2, Ranbp2, Rasgrp2, Rbpj, Rc3h2, Rell1, Ripk1,
Rnf141, Rnf144a, Rnf19a, Rnf41, Rsrp1, RT1-CE16, RT1-CE5, Rt1-ec2, RT1-T24-4, Rtel1, Rtp3, S1pr2, Sbspon, Sec63, Selenop, Serf1, Sesn1, Slc10a2, Slc13a3, Slc13a4, Slc22a23, Slc22a5, Slc22a8, Slc30a1, Slc31a1,
Slc38a3, Slc3a2, Slc6a4, Slc6a6, Slco1a4, Sltm, Smoc1, Snx14, Spin2b, Sqle, Srsf1, Srsf6, St6gal1, St6galnac3, St8sia3, Stac3, Stbd1, Sult2a2, Sv2b, Tbc1d23, Tbl1xr1, Tcf19, Tet3, Tgoln2, Thumpd1,
Tm7sf2, Tmem144, Tmem47, Tnfrsf9, Tnfsf13, Tom1l2, Tor1aip2, Traf6, Trim2, Trmt6, Trmt61a, Tstd3, Tsx, Tyms, Ube4a, Ugt2a1, Ugt2b1, Usp12, Vav2, Veph1, Vnn1, Vsig10, Wapl, Washc4, Xiap,
Xk, Yipf3, Zbtb20, Zcchc24, Zdhhc2, Zdhhc23, Zfhx3, Zfp266, Zfp280d, Zfp292, Zfp612, Zfp654, Zfp68, Zfp958l1, Zkscan3
